Organism: Homo sapiens
Source: Enrichr library LINCS L1000 Chem Pert Consensus Sigs
Set type: genes differentially expressed after treatment with a drug or compound
Resource: https://maayanlab.cloud/sigcom-lincs/#/Download

Up-regulated or higher (246):
ACAT1, ACD, ACTA1, ADA, ADAM10, ADCY2, ADCY9, ADGRG6, AGRN, AKAP12, ALCAM, ALDH1A1, ANGPT1, APOD, ASPA, ASPM, ATP2A3, ATP8A1, AURKA, AURKB, AZU1, BICC1, BMP2, BUB1, C7,
CADM1, CASD1, CCDC81, CCL19, CCNA2, CCNB1, CCNF, CD79A, CD9, CDC20, CDCA8, CENPE, CENPF, CEP170, CEP55, CFD, CHEK1, CHGB, CIAPIN1, CILP, CKS2, CLC, CLDN1, CNPY3, COBLL1,
COMMD3, CORO1A, CREB1, CRISP3, CRYAB, CSRP1, CTSC, CTSG, CTSZ, CX3CR1, CYBA, DAPK1, DBF4, DBI, DCBLD2, DCLK1, DHDDS, DLG1, DLGAP5, DMTF1, DPYSL2, DTX4, EDEM1, EFHD1, EI24,
EIF4G1, ELANE, ELN, EPHA2, ERMP1, ESRP2, ETS1, EXOSC10, FANCI, FBXL2, FGF13, FMO2, FOXE1, FRZB, FST, FUBP1, GLG1, GNG11, GOLGA8A, GOLGA8H, GPR18, GRK5, HES1, HLA-DQA1, HMGB1,
HMGB2, HMGCS1, HMGCS2, HMGN3, HOXC10, HOXC6, HSPB8, IARS2, IL32, INA, ISL1, ITGA8, ITGAE, KCNS3, KIF18B, KIF20A, KIF4A, KLRK1, KMO, KRT13, KRT14, KRT19, KRT7, L1CAM, LAMP5,
LASP1, LBP, LMNB1, LMNB2, MAD2L1, MAMLD1, MAP4K4, MAP7, MBP, MCM10, MCM2, MCM5, MCM7, MFAP4, MGST3, MKI67, MSANTD2, MTREX, MYH11, NBPF10, NCALD, NCAM1, NCAPG, NDC80, NDUFS2,
NFATC3, NID2, NKG7, NKX3-1, NNMT, NOTCH3, NR2F2, NRCAM, NUSAP1, PADI2, PAFAH1B1, PBX1, PBX3, PCNA, PDGFRL, PEG3, PERP, PFKL, PHACTR2, PIK3CD, PIP, PLAC8, PLK1, PLK2, POLG2,
PON3, PPP2R5C, PPP3CA, PRC1, PRMT7, PROM1, PSMC6, PSMD2, PTPN13, PUF60, PXDN, RAP1GAP2, RB1, RBPMS, RDX, REEP1, RGS5, RPIA, RRM2, RTN1, S100A12, S100A8, S100P, SALL2, SCGB2A2,
SERPINB2, SETBP1, SKAP2, SKP2, SLC7A5, SMC6, SNX7, SOHLH2, SORBS2, SPA17, SPIN1, SPRR3, SRC, STEAP3, STIP1, STK26, STMN2, SVIL, SYNE1, TAGLN, TARDBP, TFPI2, TGFA, TGFB3, TGFBR2,
TMEM47, TRIM29, TSPAN13, TSPAN4, TTC39A, TUBB4B, TXNDC9, UGCG, UGT2B28, UPK1B, VAMP1, VCAM1, VPS35L, VRK1, VTCN1, WASHC4, WFDC1, WSB1, YME1L1, ZSCAN18, ZWINT

Down-regulated or lower (246):
ARF4 KLK7 PLA2G2A TSPAN8 ITGB4 ADORA2B MSMB CBX4 CHST2 VEGFA FBP1 PODXL PDPN BBOX1 LZTS3 ARHGEF3 GCNT1 XPNPEP1 CFI PDLIM4 TNNT1 MSX1 SLC39A14 MEOX2 NRGN
PIK3CA GDF15 ARMCX3 TLR2 CHN2 COLEC12 NOD2 FGFR3 RNASE1 CHI3L1 MECOM MCUR1 SPRY1 P4HTM TESMIN PCK1 TPM4 TMBIM1 STK38L FCGR2A IL2RG IFRD1 MMP12 PTX3 ME3
NUPR1 SMAD1 RANBP9 SERPINB9 F3 ATP6V1D CHPT1 LYPD1 FOLR1 NUP85 GK TWIST1 SAT1 IDH1 ACSF2 VILL HMOX1 WBP2 ADAMTS5 PLBD1 EGR3 FOXO1 LRP4 IFI44 MERTK
BRD4 RAMP1 TARBP1 MT1F NME4 RGS1 EYA2 TMEM158 CLIC5 APOLD1 TNFRSF10B IFI6 PPM1H PTPRO BTG3 MT1G LSM1 ELP1 SEPHS2 CREG1 DNAJA3 ECHDC2 CEBPG FCGR2B ARG2
CTSB EGR2 CD55 MAFB MBNL2 KCNQ1 LY75 MKNK2 EPS8 PAK1 KLF4 DNAJB9 IGFBP2 MPPED2 MXI1 CDK19 BPHL PER1 SEZ6L2 ABCG1 RUBCNL LCP1 TXNL4B TDP2 AVPI1
HLA-DRB1 HEPH ZNF589 GPRC5B LRRC2 CYP1B1 FCGR2C VDR NQO1 CLNS1A FLOT1 GSTP1 TGFBI LGALS4 GREB1 EPPK1 WT1 BEX3 ALDH1A2 AQP9 TLR4 HSD11B2 FBXO11 PTGS2 PRAME
TOX TCEAL9 MT1E ANKRD10 CEMIP SLC2A5 BCL2A1 CLTC RGS2 PLCB1 RNF43 RGCC DPEP1 PLAT SERPINA3 RNF167 GBP1 ABCC3 MMP1 MT1HL1 MS4A4A FILIP1L HERPUD1 HSP90B1 COL5A2
CST1 ENPP4 FXYD3 GRIA2 GJA1 PRSS8 TCIM FABP5 AOC1 TNFSF10 PRKCA NDRG1 AZGP1 IFI27 SLC11A1 TIMP3 BCAT1 ATF3 EPHB2 JUNB GADD45A TRAF5 GRB7 CALML4 PCP4
CST3 FLT1 TIMM9 LAMB3 SYNGR2 DMD GNAS LIMA1 ACOT13 CPM CFB PLD3 TPM2 UBE2A NFIL3 EMX2 CDKN1A PAH FNTA SPINK1 FABP1 ITPR2 COL3A1 ECI2 PELI2
SCML1 SULT1C2 CD86 FZD5 MSLN KCTD12 RNASE6 COCH MT2A ITGAM GIMAP4 MT1H BAMBI DDIT4 C5AR1 IL17RB SERPINA5 KCNN4 ENPP2 SATB2 PSMA7

Gene list: Brimonidine
